Set: CPC018 HT29 6H-l-165,041-10.0
Species: Homo sapiens
Database: Enrichr library LINCS L1000 Chem Pert
Set type: genes differentially expressed after treatment with a drug or compound
Resource: https://clue.io/

Up-regulated or higher (24):
- TCERG1 (transcription elongation regulator 1)
- SH3BP5 (SH3 domain binding protein 5)
- FBXL6 (F-box and leucine rich repeat protein 6)
- ACTB (actin beta)
- SMNDC1 (survival motor neuron domain containing 1)
- ITGA5 (integrin subunit alpha 5)
- SKIC2 (SKI2 subunit of superkiller complex)
- ICAM3 (intercellular adhesion molecule 3)
- MSH6 (mutS homolog 6)
- EHD2 (EH domain containing 2)
- CHRNG (cholinergic receptor nicotinic gamma subunit)
- NRTN (neurturin)
- AKTIP (AKT interacting protein)
- ALDH3A2 (aldehyde dehydrogenase 3 family member A2)
- ITGA6 (integrin subunit alpha 6)
- IFNA2 (interferon alpha 2)
- EPB41L1 (erythrocyte membrane protein band 4.1 like 1)
- FN1 (fibronectin 1)
- CAPRIN1 (cell cycle associated protein 1)
- LPGAT1 (lysophosphatidylglycerol acyltransferase 1)
- RAB11FIP2 (RAB11 family interacting protein 2)
- CD44 (CD44 molecule (IN blood group))
- NRSN2 (neurensin 2)
- DHRS2 (dehydrogenase/reductase 2)

Down-regulated or lower (7):
AGO1, ATP6V0A1, BCAR3, GDPD5, INTS9, LRPAP1, MAPKAPK2
